Organism: Homo sapiens
Source: Harmonizome dataset Carcinogenome Chemical Perturbation Carcinogenicity Signatures
Set type: small molecule perturbation
Association: gene-small molecule perturbation associations by differential expression of gene following small molecule perturbation
Measurement: gene expression by L1000 assay

Increased expression (16):
SQOR, AGR2, AGL, SNAP25, PNKP, ID2, MCUR1, LOC122526780, SRC, GATA2, IL1B, TIPARP, TBPL1, MAMLD1, RAB31, HMGA2

Decreased expression (24):
VAT1 G3BP1 LAP3 HMG20B GDF15 RPA3 TEX10 RALGDS MAPK13 ACOT9 OXA1L CXCL14 MT1X COX6A1 STX17 SLC8B1 TYRP1 AMDHD2 RNPS1 MSRB1 STXBP2 LORICRIN SNRNP35 RANBP17

Set: CRCGN016_MCF10A.WT.HP_24H:E02
indole 33.82 um perturbation at 24 h in MCF10A.WT.HP (Carcinogenome)
